# AKT1 KO MOUSE GSE2746 SAMPLE 224

Organism: Mus musculus
Source: KEA3, kinase perturbations GEO library
Content: genes that change after a single kinase is perturbed (GEO study)

Genes (297):
Atp6v1f, Pcyox1, Btg2, Man2b1, Rpl34, Col4a5, C1s1, Cd151, Stk26, Tmem14c, Rpl7a, Cd200, Gpam, Bsg, Mbnl1, Upk3b, Laptm4a, H19, Rere, Ankrd13c, Chchd2l2, Phc2, Pnp2, Mtss1, Vmp1,
Tmbim6, Malat1, Loxl1, Anxa1, Serping1, Gclm, Tpt1, Adh1, Dag1, Sidt2, Cp, H6pd, Cox6c, Dlg3, Gata6, F2r, Gng5, Gas6, Isyna1, H2bc22, Selenop, Lgals1, Rnf130, Rab18, Zfp385a,
Pls3, Rpl17-ps10, Ctla2a, Gask1b, Higd2a, Id3, Laptm4b, Gnpda1, Bst2, Fbln7, Srsf5, Lbp, Tmem119, Clic4, B4galt1, Ecm1, Gstm2, Hsp90aa1, Ndufa6, 1200015M12Rik, Snta1, Atp5f1d, Yaf2, Enpp2, Ubc,
Akt1, Cox6a1, 6720475J19Rik, Bex3, Tpi1, Anxa3, B230219D22Rik, Mfap5, Tmem45a, Plod2, Kcnab1, Ptgr1, Iscu, Igf2, Tmsb4x, Smdt1, Mvb12a, Uqcr11, Col4a6, Psma2, Igfbp4, Tsc22d1, Id1, Pkm, Rspo1,
Hacd4, Cadm4, Tmem176b, Cox14, Slc48a1, Tm4sf1, Olfml2b, Oaz1, Arhgef5, Amotl2, Nrep, Mdh2, Rpl17-ps9, Zyx, Ermp1, Cacnb3, Hspa8, Ubr5, Tgfb3, Ahcy, Lpl, Hspb1, Ugt1a10, Cav1, Gm16374,
S100a16, Nnat, Slc25a3, Mid1ip1, Tmem98, Atp6v1b2, Stard10, Ccdc80, Fth1, Gabarapl1, Rps4l, Actn4, Cox5a, Sipa1l2, Rps29, Fads2, Syne2, H1f2, Podxl, Vcp, Ezr, Crip1, Sfrp1, Ucp2, Atp5mc3,
Aldh1a1, 1200016E24RIK, Mif, Tpd52, Cyp1b1, Ldhb, C3, Serpinb6b, Ahcyl1, Pdpn, Pmepa1, Rps6-ps4, Rpl36al, Rnf181, Pgrmc1, Phldb2, Fmo3, Rhob, Pacsin2, Sptbn1, Fmo1, Palld, Ptprf, Tmeff2, Hacd3,
Hacd2, Pdgfc, Tnfrsf12a, Mapkapk2, Uqcrfs1, Celf2, Angptl7, Ptgs1, Bicc1, Cdc42ep1, Inmt, LOC100505088, Mmd, Grina, Chchd2, E430024C06RIK, Tceal9, Serpine2, Rbbp7, Ptgis, Fis1, Creb3l2, Lum, Rpl26, Igfbp7,
Kdr, Dhrs3, C1qtnf1, Gpi1, Sap30, Gpx4, Dcn, Plce1, Gsta4, Igfbp6, Cstb, Creg1, Gas1, Rps15, LOC100504949, Jup, Tmem150a, Bnc1, Dnaja1, Klf9, Nfkbia, Eno1b, Nherf1, Pfn2, Rras2,
3930401B19Rik, Coxfa4, Hoxa5, Rpl11, Ybx3, Rhou, Tmem176a, Rhoc, Lox, Timp3, Myrf, Rps14, Ctps1, Akap12, Ctsl, Pnp, Aldh1a2, Slc43a3, Ier3, Fap, Uqcrb, Add3, Ccn2, Ccni, Ndufa8,
Gm7334, Cavin2, Alad, Ndfip1, Arln, Rbp1, Tgm2, Slc16a1, Gm10268, Pakap, Gsn, Micos10, Dynlt3, Eef2, Htra1, Ccnd1, Vamp8, Por, Ltbp3, Fbln5, F11r, Grb10, Fhl1, Tmem132a, Arhgdib,
Snrpg, Atp1b1, Islr, St6gal1, Zfp36l1, Mgst1, Saa3, Fn1, Gpm6a, Ogn, Igfbp3, Wt1, Oaz1-ps, BC005537, Mgp, Xist, Rps26, Prdx1, Cldn15, Fgf18, Plxnb2, Paip2
